# Cell-essential genes in SNU-503

Organism: Homo sapiens
Source: BioGRID ORCS
Library: Avana (CRISPRn, knockout, Cas9)
Format: Pool, negative selection
Genes scored: 17670
Analysis: CERES
Hit criterion: Score.2 (FDR) < 0.05
Study: Meyers RM (2017), PMID 29083409

To identify gene hits at an FDR < 0.05, ORCS estimated FDRs for the CERES Avana dataset using customized gold-standard positive and negative sets of genes. The custom positive set included genes essential in at least 90% of cell lines in both the CERES Avana dataset (PMID:29083409) and the 10 lines included in Bertomeu et al. (PMID:29038160). The custom negative set included genes essential in zero cell lines from one of the two datasets and in <=10% of the other dataset.

Hits (1571):
SARS1, RAN, SNRNP200, SNRPD1, POLR2L, PSMA6, PSMD7, EEF2, CDC123, PSMD14, SMU1, SF3A1, PSMA1, PSMA3, EIF2S1, YARS1, LSM2, CCT3, PSMB3, BUB3, KPNB1, POLR1C, ESPL1, RACK1, KIF11,
EIF2B3, RPL12, RRM2, CDK1, SF3A2, ANKLE2, CHEK1, RPS13, PRPF19, SNRPF, ETF1, RPL37, DYNLRB1, MASTL, PSMA5, DPAGT1, ATP6V1B2, SNRPB, PCNA, POLR3A, CDC45, RPS20, GTPBP4, CHAF1B, DONSON,
CDCA8, PHF5A, TXNL4A, RNPC3, RUVBL1, PAFAH1B1, PSMB6, PPWD1, GINS2, PSMB5, RPP21, SF1, FARSB, POLR2I, RNGTT, RPL11, RPL4, TRMT112, PRPF8, POLR2J, LUC7L3, RPS11, VCP, FAU, RPL14,
UBR4, SNRPA1, SPC24, SF3B4, XAB2, RPS29, CDC5L, CDK7, TBC1D3C, PDRG1, RPL23, NCAPG, PRPF31, ATP6V1F, SS18L2, HSPA9, INTS11, RRM1, VPS25, RBM8A, HNRNPK, SEC13, PRPF38A, POLE2, PSMD6,
DNAJC17, DDB1, SF3B3, NEDD1, POLR2A, SNRPE, WEE1, INTS9, KARS1, WDR43, SNRPD2, LRR1, PSMB4, WDR82, POLR3H, SFPQ, RPLP2, UTP4, ATP6V0C, UTP15, PFDN2, SRBD1, CLTC, SRSF7, PUF60,
SRSF2, COPB1, MMS22L, AARS1, SNU13, SDE2, POLR3K, TRNT1, RPA1, SF3A3, CDC16, DTL, DBR1, MED30, RFC2, PSMA2, DNAJC9, MAK16, ZMAT2, RPS6, EIF3A, POLE, RPL19, OSGEP, SLU7,
RUVBL2, MTBP, POLD3, POLR2E, NARS1, DUT, SMC2, SOD1, MCM7, LTO1, SRSF3, POLR2B, EFTUD2, ALDOA, TRAPPC3, NSF, BRF2, TARS1, MED8, RPS16, RPL27, CHMP6, ECT2, PELP1, EIF3G,
RPS9, PRC1, NEDD8, RPLP0, RPL32, RPL9, PSMA7, CENATAC, BUB1B, CIAO3, GRB2, PRELID1, AIRIM, SF3B2, HAUS1, ARIH1, RPL17, RCC1, PPP1R12A, TOP2A, CLNS1A, U2AF1, ALG11, EIF1AD, CARS1,
RPL18, DDX49, SNAPC5, RBM22, HYOU1, TIMELESS, TTC27, CNIH4, USP5, ZPR1, NIP7, RPL27A, SF3B5, PRPF38B, MAD2L2, LSM8, URB1, SNRPC, LSM7, ANAPC11, ELOB, GUK1, MYC, BUD31, NUDT21,
PLK1, CNOT3, POP5, ATP2A2, RACGAP1, RPA2, CCT4, PRIM1, KIF18A, TCP1, PSMG4, CAPZB, CWC22, CDC20, PMPCA, WDR55, TUBGCP2, HSPE1, RPS17, NUP85, INTS3, EIF3I, CKAP5, RABGGTB, GPN2,
POLR3B, AURKB, KANSL3, ATP6V1G1, EIF4A3, GSPT1, XRCC6, TIMM10, DHDDS, RPS15A, FBL, SNAPC1, DDX41, ATP6V0B, WDR18, GPN1, SUPT6H, HNRNPM, ARMC7, CDC7, SF3B1, QARS1, DHX37, GEMIN5, NFS1,
CRCP, CDC27, DHX15, HAUS5, IARS1, POLR2D, BRD4, IK, COPS6, RBM14, ELL, INCENP, PRPF6, UBL5, RPL31, RPL10A, RPL24, RPL3, NOP58, SRSF11, MIS18A, ELP5, PSMD3, MCM2, PSMC5,
PYROXD1, NCBP2, BIRC5, SSU72, LYRM4, COPS5, IARS2, RPL35, UBTF, TUT1, NCBP1, TONSL, RFC3, MED11, U2AF2, NOP56, DTYMK, TRRAP, HINFP, RPAIN, XPO1, GINS1, MDN1, NDC80, TAF6,
SAE1, CSNK2B, RPS28, EIF3CL, POLR2C, GTF2B, GGPS1, TUBG1, EIF4A1, RPL7, NACA, TPX2, NAA50, USP36, EIF2B2, GPN3, GAPDH, DDX10, ATP1A1, RSL24D1, TSR1, SNRNP25, RAE1, YJU2, TRIAP1,
POLR1A, SON, SNW1, ANAPC4, SPC25, CCNA2, NIFK, RPS8, PSMC3, RPL18A, EIF3D, CHMP2A, CHD4, EIF3B, RPL7A, NUF2, ATP6V1A, SNRNP70, CSE1L, WDR77, PSMD1, CDC23, WDR1, TBC1D3H, RPS24,
CFAP298, THAP1, RRP12, CCT2, KCMF1, ERH, BYSL, ISY1, CPSF1, IMP3, WDR74, BUD23, PIK3C3, COPA, DDX54, PKMYT1, RABGGTA, SBNO1, BMS1, ARL2, CTCF, SPOUT1, DDX56, IMP4, UBE2M,
WBP11, NOL10, NOC3L, CPSF4, NUP93, RPS14, PMPCB, MED17, DARS1, LETM1, ISCU, HSPA5, NMT1, NOL9, WDR3, DDX55, CRNKL1, RPL8, THOC7, DPH3, NUP205, HNRNPH1, NUP43, SART3, FBXO5,
PSMD4, PPP1R8, COPB2, RBMXL1, FOXD4, MCM5, MARS1, KIF23, H3C15, MED26, RBM25, CHAF1A, KIN, RPL15, CENPW, PWP2, ELP3, NELFB, ANAPC2, NUTF2, RSL1D1, PPP1R15B, TANGO6, EXOSC8, SSRP1,
TNPO3, PSMB2, SUPT5H, BANF1, MCM3, CHCHD4, BIRC6, ZNHIT2, NUS1, TPR, RPAP1, LSM3, PSMC6, RBM17, SNRPG, PRMT5, PTPN23, PAK1IP1, CLP1, DHX8, TOE1, AFG3L2, PRPF3, ELP6, CUL1,
UBE2N, MCM4, RPS25, COPS3, WDR12, PSMA4, ACTL6A, TINF2, AQR, EXOSC4, PDCD2, HNRNPC, TRAPPC4, GARS1, MFAP1, MCM6, SEC61A1, CENPK, CENPN, EIF3E, ALG14, RPA3, POLA2, XRN2, RPS18,
WDR5, SNAPC3, ST20-MTHFS, CHERP, VIRMA, DHX33, MYBL2, GNL2, DAD1, EXOSC6, ZMAT5, MTREX, NOP2, RPS3, NVL, TICRR, TARDBP, TSPYL5, YKT6, HAUS6, NOC4L, TTF2, DYNC1H1, AFG2B, INTS5,
EIF2B4, HARS1, WDR75, NAPA, FAM25G, SNAPC2, CACTIN, KRR1, COPS4, SBDS, ALG2, UQCRH, COPS8, NPLOC4, POLR3F, RPS12, RPP40, CTDP1, H2BC11, DMAP1, TMA16, PFDN6, PSMD13, GTF2E1, MRPS21,
BRIX1, RAB35, RRS1, ABCE1, TRAPPC11, RBM39, INTS1, TUBGCP5, PPA1, MED22, CDC37, DDX20, RPS19, RBM48, PFDN1, PHB1, TOP3A, UPF2, SLC39A7, GRPEL1, LSM6, SAP30BP, CFL1, POLR2K, CDK9,
NOL6, CCT8, HNRNPU, EBNA1BP2, VHL, PSMC1, NUP133, NOP16, ATP5PB, LONP1, ZNF830, TRAPPC8, ECD, NAE1, PRELID3B, RRN3, RPL5, POLR2G, NRDE2, EPRS1, SOX2, NLE1, EEF1A1, NXF1, EIF6,
NDOR1, TBCB, RPP30, PHB2, DHPS, PAM16, SMG6, PPP1R10, NUDC, GBF1, TUBGCP4, GPS1, JAZF1, SYMPK, ARCN1, PMF1, IPO7, SYF2, SNRNP35, MED6, CIAO1, PSMD2, EIF5, MED1, RBBP5,
DCLRE1B, MTOR, PDCD11, WARS1, GTF2A2, PSMG3, NAT10, EIF3F, SMN2, INTS4, DDX18, CCNH, DDX47, RIOK2, SMG1, EXOSC2, NUP160, RPP14, PRPF4, CHMP5, TBCA, HEATR1, POLR2H, ZNF217, UBE2I,
RPS3A, VPS28, SRP54, ORC6, CR1L, RFT1, GINS4, MED7, POLR3D, PRPF40A, METTL14, KRABD5, UTP20, RPN1, SRRM1, PCID2, IFITM3, SPRTN, PCF11, TRAPPC1, UBE2L3, TAF1C, PAXBP1, RAD21, RNMT,
ZNF207, GTF3A, RPLP1, SMG5, ELP1, PPP4C, TNFSF10, MED19, MAD2L1, RPL37A, ZBTB11, TUBGCP3, FCF1, PRMT1, CPSF2, ROMO1, CDAN1, MRTO4, UTP3, RBM28, YRDC, SEH1L, SAP18, CPSF3, FLII,
RPL23A, RPAP2, NAA15, TAF5, DCTN5, UPF1, INTS7, THOC1, XPO5, PPIE, CEP131, RPS23, CDK4, RANGAP1, POLR2F, MNAT1, RBM19, CFLAR, SHQ1, METAP2, CUL2, KRI1, SMC4, CIAO2B, RPS2,
EIF3M, TBCC, OR1J1, PSMC2, GTF2H4, RPS27A, TOPBP1, PSMG1, IPO13, SART1, MAGOH, SENP6, UBA2, TERF2, RPF2, DHX9, SMC3, ZNF574, TSG101, KTI12, URM1, EEF2KMT, PPP6C, UBA3, CDC6,
HSPD1, PHAX, WDR7, MED4, GJA3, GTF2H1, AAMP, COPG1, RPL6, FAM86B1, PSMD11, CDK11A, PPP2R1A, ELAC2, CDT1, SUPV3L1, MCM3AP, ZNF559, YARS2, ANKRD20A2P, PPAN, SNAPC4, WNK1, MRPL21, APC,
NBEAL1, HJURP, PPIH, PSMD12, RPL26, ALG1, PDAP1, RBBP6, LARS1, RPL13, PKM, INTS6, TAF7, MTPAP, ANAPC1, ELP2, ACTR8, NPAT, SRSF1, AURKA, TTC1, POLD1, UBQLN4, VMP1, LSM4,
CCDC174, MIS18BP1, HAUS4, SACM1L, ABCF1, EEF1G, AGAP6, RAD51, NOP10, H3C13, NMD3, RPP38, TOMM40, STX5, PABPC1, HGS, NUMA1, USP8, ATP6V1E1, NFYC, ERCC2, ATP5ME, KLF5, RMI1, PABPN1,
VARS1, LSG1, USPL1, RNPS1, RPS15, RMP64, SNRPD3, TUBB, METTL16, POLR3E, PLA2G10, TOMM22, MOCS3, NOP14, HSPE1-MOB4, CEP43, SF3B6, SNRNP40, SRP14, DDX23, NRF1, CD46, PREB, HMGN2, POTEG,
GOLGA6A, RPL38, MED24, MYBBP1A, PPIL4, DCTN6, TRAPPC5, DDX42, HYPK, UBAP1, THOC5, FNTB, GET3, WTAP, EIF3H, COPZ1, VPS41, TBCD, RPL17-C18orf32, TOP1, AHCTF1, IPO11, MED18, RRP1, GNL3,
PCBP2, CIAPIN1, EXOSC5, CHCHD1, HAUS3, ZFP90, SNIP1, TARS2, ATP5MF, THOC3, MYO1H, CCT6A, STRN, FDPS, EIF2B1, GLMN, CDC73, TMED7, OIP5, SNRNP27, PCM1, MRPL33, DHX16, SPATA31A6, ZNF492,
DDX59, EXOSC10, LCE1C, POLR3C, CTR9, FIP1L1, ZFP69B, NCAPD2, YJU2B, SEC16A, GET1, CHORDC1, EIF4E, BCAS2, TIMM13, ZSCAN20, NUCB1, ATP5F1C, RGPD6, NELFA, CWC27, TAF10, POGZ, RPN2, TXN,
CHMP1A, XRCC5, RIOK1, EXOSC3, CAP1, DDOST, TTI1, PPARGC1B, TMEM258, ATP5F1B, CCT5, BARD1, SAMD4B, NUP98, ZC3H8, PC, H2BC13, HAPLN2, AQP7, CTU2, NOTCH2NLA, ARF6, TMED8, MMS19, POLR1B,
RBBP4, EIF5A, TTK, SGF29, TTC4, RANBP2, MCL1, PES1, BCLAF1, CBX1, NBPF3, SNF8, KLC2, TERF1, PTPA, TSEN2, TACC3, NOB1, RBX1, DR1, ENO1, GINS3, TIMM44, RPL36, ATP6V1C1,
UFD1, ATP5F1E, CMPK1, SLC7A6OS, PTBP1, SUCO, SLC25A28, RFC5, SUPT16H, ANLN, WDHD1, NSA2, PLRG1, GEMIN6, DENR, NUBP1, HAMP, BOP1, YPEL5, DDX51, WDR73, PPP1R2, RPTOR, TEN1, YAE1,
RTF2, ACTR2, TIPIN, GOSR2, AFG2A, GFER, 729574, RPL34, NOS1AP, BANP, CSTF1, SEM1, MARS2, POLR1E, SNAP23, HS6ST1, ATR, PSMG2, WDR70, KAT8, RARS1, ARGLU1, URI1, OR1D2, TRPM7,
LRPPRC, FOXE1, RTCB, OR7D4, RPF1, EPN3, PPIL1, PSMD8, EWSR1, RCL1, UBA52, H2BC4, POU5F1B, SPDL1, DYNC1I2, ANKRD49, KRTAP5-7, ZNF442, COPS2, PSME1, ZNG1B, INTS14, DDX24, THG1L, FXN,
OTOP1, RBAK-RBAKDN, U2SURP, ATF4, TPP2, SETD1A, ETFB, HAX1, METTL3, MRPL49, ORC1, DIDO1, ARRB1, NOL12, NUP88, GGTLC2, OR2T3, PSMB1, OR6F1, TUBB8, NRBP1, SMNDC1, PAF1, SDAD1, SSBP3,
SPCS2, ATP6V1H, NKAPD1, NCAPH, TBL3, MED28, NAA35, CFD, CDC40, ATP5F1D, ZNF382, FMC1-LUC7L2, PGD, NFYB, CCDC86, FIG4, RPS27, PSMB7, EIF4B, CXXC1, ZBTB17, SNUPN, EEF1B2, OSTC, EXOSC7,
NOL8, SYT1, TEX10, NUBP2, ASB4, LSM5, SKP2, PPP1R7, CDC42SE1, VPS37A, CDC42, RAD9A, DNM1L, CHLSN, ILF2, CCND3, UFM1, HDAC3, OR7A17, DNAJC11, MAU2, DDX46, NUP214, VPS13D, NDUFAB1,
SLC35B1, TAF8, AGAP5, PPY, EIF2B5, TXNL4B, CDIPT, SMARCB1, WRAP73, TMEM184A, OR5K2, CSDE1, MYADM, NDUFS5, RRP7A, GALP, BRAT1, CINP, PI4KA, NUP153, DIS3, TLN1, TIMM23, MEPCE, DDX27,
TMEM127, MAT2A, ALG1L1P, MED21, NHP2, TIMM9, CSNK1A1, CDCA5, GAK, TELO2, LTV1, NOP53, SDC1, PYM1, FARSA, H2BC6, INS, IFT70A, GTF3C2, SERBP1, MRPL12, TUBGCP6, SRSF10, WSCD2, RBSN,
POLD2, FGF10, ESF1, MRPL10, CMTR1, EIF1, OR2M3, ESS2, DNAJC8, KAT5, MOG, GTF2A1, SLC39A5, SETDB1, PPIA, OR2T4, SURF6, RTF1, NFE2L2, GTF2F2, MED20, UBR5, SCFD1, LRRC37A3, NOL7,
DBF4, SUGP1, VPS18, STRIP1, CEBPZ, ZNF317, RNF20, TXNRD1, WDR46, CYC1, CPNE7, SPCS3, MIS12, RNF14, ATL2, HNRNPL, SRP72, DMRTA2, EIF5B, MKNK1, EIF4G2, MED9, C9orf78, EIF2S2, KDM2A,
PRDM10, CHMP4B, BRCA1, SRFBP1, MCMBP, MRPL53, ZNF254, FBLIM1, NASP, WBP1L, UTP11, TTI2, YBX1, TFRC, ZCCHC9, TSEN54, CHMP3, PLEKHG3, TGS1, RBBP8, SMARCE1, SLC7A8, IYD, COG3, RBM18,
CSTF3, REV3L, CENPC, MRPS23, POLR1F, TRMT5, POP1, DCTN3, NUP155, GLE1, SSB, PRPF18, LIN9, C3orf38, ZNF763, MST1, GEMIN4, TNNT2, STRAP, BTF3L4, SKP1, ERCC3, CCNB1, UTP18, DICER1,
PPP1R11, OLFML3, CENPH, MRPS14, INTS10, SKIC8, FRG2, OR51E1, MRPL34, CENPE, HIRA, SLC33A1, COX7C, OR8D1, ZNF687, BORA, STN1, DIAPH3, PPP1CB, ILF3, TUSC3, MIIP, HNRNPA2B1, TAPT1, POLR1H,
URB2, SEC61G, KCNJ9, NUP62, VPS51, DSN1, PDCD6IP, TRIT1, NOC2L, PLEKHN1, PCBP1, TFDP1, TP53RK, GTF2H2C, BUD13, RNF5, WAC, IDI2, MCM10, CCNC, ITGB7, SRRT, PDCD6, MRPL24, CPSF6,
MRPL16, OR7A10, UBXN4, RBM33, RPL41, PIK3R4, UBA6, MRPL41, EP300, PELO, MRGBP, PRKRIP1, HAUS8, MRPL43, ISG20L2, SCAP, INTS2, OXA1L, ST20, CHTF8, MEX3A, GTF2E2, GRWD1, PPP2R3C, LINC03124,
PPM1E, CTPS1, UTP25, CWF19L2, NBPF11, OR4F4, ZNF169, GTF3C6, OSBP, CENPA, BUB1, AKIRIN2, RAD17, CCND1, CTNNBL1, LURAP1L, TPT1, OR1J4, DSCR4, H2AC20, SAP130, NUCLEOLIN, CAMLG, RRP15, OR10Z1,
KANSL1, H2BC14, NR2C2AP, SRRM2, NOL11, SRCAP, MRPS16, PAQR6, RAD52, LSP1, RPE, TRIM46, ZNG1C, GPR61, TAF2, STX18, BRCA2, PSMC4, RPS7, ATRIP, CCAR1, SLC9B1, TAF6L, MRPS6, RPSA,
MRPL4, ZNF676, IPO9, SELENBP1, OR4F21, INTS8, TFIP11, RUMY2, SDHD, SASS6, TICAM2, ZNF407, TGFB1I1, NBAS, ELP4, NUP107, SKA3, NUDT4, PRRC2A, CHGA, TRAIP, CDK2, AHCY, TADA3, TIPRL,
PTPN11, CRIPTO, WDR26, PFDN4, DRAP1, VAC14, TUBA1C, DRD5, NDC1, USP37, PPIL2, VMA22, ZCRB1, PDE4DIP, MFN2, SFSWAP, BCAN, MRPL18, DPPA2, BECN1, SCNM1, PSD4, CENPT, RAD51C, C19orf53,
RPL7L1, NSMCE3, RPL30, CDC26, ZNF728, LENG8, VMA12, KRT18, CASQ1, MANF, RRP9, TM7SF2, IFITM2, GPR17, FEN1, TOMM20, RPS5, MRPL27, PNPT1, PIP5K1A, CA5A, SLAMF1, ACTR6, ACIN1, CLK2,
SUMO2, OR4E2, PABPN1L, SNRPA, SUPT4H1, KCNC3, MINDY1, DAP3, SHE, PPIAL4G, TSC2, MRPL15, PGAM1, RARG, PGS1, NCKAP1, CCNK, RARS2, ZNF506, DCAF6, SIN3A, MRPS5, MRPL57, MRPL14, HMGB1,
NPIPA1, VPS33A, TP63, AIDA, DDX19B, MRPL45, SLC3A2, GTSE1, OR4S1, TAMM41, MRPL39, BTBD9, ATP6V1D, KIF14, GYS1, GEMIN7, INTS15, HMGA1, H2AC12, TPI1, ERBB2, GTF3C1, NDUFS2, KIFC2, SLC35G6,
INTS12, PISD, CD244, CTU1, HNRNPR, TAF12, EFL1, PFN1, TFAP4, SPTLC1, MED16, AHR, DLG1, MRPS11, MRPS27, BDP1, SLC38A7, FAM133B, SLC25A10, EP400, PPP2CA, ZW10, EXOC4, TRPV3, KLF7,
TRIM37, EGLN2, THAP12, GMPPB, BCL2L1, COPE, POP7, RCC1L, NES, MPHOSPH10, ZNHIT6, YEATS4, MRPL2, H2AC4, YME1L1, COA7, EPC2, ZNF14, PGPEP1, MED10, MRPL50

Cells: SNU-503 (Colorectal Cell Line)
Setup: Timecourse, 21 Days
Phenotype: cell proliferation
